Organism: Homo sapiens
Source: Enrichr library LINCS L1000 Chem Pert
Set type: genes differentially expressed after treatment with a drug or compound
Resource: https://clue.io/

Up-regulated or higher (14):
ANKLE2, BZW1, C2orf68, CD4, CHRD, CNOT4, DNAH9, EED, FOLH1, GDI2, HHLA1, KDELR2, NCK2, NIPSNAP1

Down-regulated or lower (25):
ACKR4 ACSBG1 ADCY3 AFF1 ALOX5AP APIP APOC1 ASF1B ATAD2 CALY CCNA2 COL4A3 GPR161 IL17RC LMO4 MYO10 PIGF PROS1 REEP5 RETREG2 RTN3 TRAPPC6A ZNF821 ZNF83 ZNF862

Set: CPC006 VCAP 24H-ag14361-25.0
